BW 723C86
Homo sapiens, Harmonizome dataset DeepCoverMOA Drug Mechanisms of Action

Link: https://pubchem.ncbi.nlm.nih.gov/compound/5311036
Set type: drug perturbation
Association: gene-small molecule associations by differential expression of gene following small molecule perturbation
Measurement: protein expression by mass spectrometry

High expression (100):
- MYT1 (myelin transcription factor 1)
- CYP1A1 (cytochrome P450 family 1 subfamily A member 1)
- SAMTOR (S-adenosylmethionine sensor upstream of mTORC1)
- GVINP1 (GTPase, very large interferon inducible pseudogene 1)
- ALPK3 (alpha kinase 3)
- TSPAN3 (tetraspanin 3)
- CECR2 (CECR2 histone acetyl-lysine reader)
- KMT2B (lysine methyltransferase 2B)
- CCNF (cyclin F)
- SFI1 (SFI1 centrin binding protein)
- NR1D2 (nuclear receptor subfamily 1 group D member 2)
- FGFR1OP2 (FGFR1 oncogene partner 2)
- TRAPPC6B (trafficking protein particle complex subunit 6B)
- SIKE1 (suppressor of IKBKE 1)
- DNA2 (DNA replication helicase/nuclease 2)
- IMMP2L (inner mitochondrial membrane peptidase subunit 2)
- LGALSL (galectin like)
- DISP1 (dispatched RND transporter family member 1)
- SLC25A14 (solute carrier family 25 member 14)
- CD63 (CD63 molecule)
- C1orf50 (chromosome 1 open reading frame 50)
- TENT5A (terminal nucleotidyltransferase 5A)
- ADCY9 (adenylate cyclase 9)
- ATF3 (activating transcription factor 3)
- TRPM7 (transient receptor potential cation channel subfamily M member 7)
- TRIB3 (tribbles pseudokinase 3)
- BSDC1 (BSD domain containing 1)
- TOPORS (TOP1 binding arginine/serine rich protein, E3 ubiquitin ligase)
- MTSS1 (MTSS I-BAR domain containing 1)
- FN1 (fibronectin 1)
- SYN2 (synapsin II)
- SPIN4 (spindlin family member 4)
- DYNC2LI1 (dynein cytoplasmic 2 light intermediate chain 1)
- TTC7A (tetratricopeptide repeat domain 7A)
- MYH3 (myosin heavy chain 3)
- DOP1A (DOP1 leucine zipper like protein A)
- DHRS4L1 (dehydrogenase/reductase 4 like 1 (pseudogene))
- TOR1AIP2 (torsin 1A interacting protein 2)
- MR1 (major histocompatibility complex, class I-related)
- ALPP (alkaline phosphatase, placental)
- FTL (ferritin light chain)
- RARA (retinoic acid receptor alpha)
- WDR90 (WD repeat domain 90)
- MYLK (myosin light chain kinase)
- FGB (fibrinogen beta chain)
- ANO8 (anoctamin 8)
- PRKRIP1 (PRKR interacting protein 1)
- PEF1 (penta-EF-hand domain containing 1)
- TIPE1 (TNF alpha induced protein 8 like 1)
- FARP2 (FERM, ARH/RhoGEF and pleckstrin domain protein 2)
- ETAA1 (ETAA1 activator of ATR kinase)
- GFOD1 (Gfo/Idh/MocA-like oxidoreductase domain containing 1)
- MED28 (mediator complex subunit 28)
- RPL26 (ribosomal protein L26)
- ZNF675 (zinc finger protein 675)
- AAMDC (adipogenesis associated Mth938 domain containing)
- SLC39A8 (solute carrier family 39 member 8)
- GUCD1 (guanylyl cyclase domain containing 1)
- NCOA4 (nuclear receptor coactivator 4)
- IER3IP1 (immediate early response 3 interacting protein 1)
- ALPK1 (alpha kinase 1)
- VAV1 (vav guanine nucleotide exchange factor 1)
- ZNF200 (zinc finger protein 200)
- TIMM8A (translocase of inner mitochondrial membrane 8A)
- NECTIN1 (nectin cell adhesion molecule 1)
- HROB (homologous recombination factor with OB-fold)
- PKHD1L1 (PKHD1 like 1)
- KLHL25 (kelch like family member 25)
- RUBCN (rubicon autophagy regulator)
- TSPYL2 (TSPY like 2)
- HSD11B2 (hydroxysteroid 11-beta dehydrogenase 2)
- FGF2 (fibroblast growth factor 2)
- TLE1 (TLE family member 1, transcriptional corepressor)
- ZNF174 (zinc finger protein 174)
- LRRC20 (leucine rich repeat containing 20)
- PLCH1 (phospholipase C eta 1)
- RITA1 (RBPJ interacting and tubulin associated 1)
- SENP5 (SUMO specific peptidase 5)
- SLC35F6 (solute carrier family 35 member F6)
- ZSCAN31 (zinc finger and SCAN domain containing 31)
- MEGF9 (multiple EGF like domains 9)
- SON (SON DNA and RNA binding protein)
- HOXA10 (homeobox A10)
- H1-0 (H1.0 linker histone)
- AIRIM (AFG2 interacting ribosome maturation factor)
- HOXA9 (homeobox A9)
- E2F1 (E2F transcription factor 1)
- KDM4D (lysine demethylase 4D)
- ITGB1BP1 (integrin subunit beta 1 binding protein 1)
- PMF1 (polyamine modulated factor 1)
- HINT3 (histidine triad nucleotide binding protein 3)
- COL6A3 (collagen type VI alpha 3 chain)
- CNTLN (centlein)
- ITGAM (integrin subunit alpha M)
- PJA2 (praja ring finger ubiquitin ligase 2)
- ARL6IP1 (ARL6 interacting reticulophagy regulator 1)
- GON7 (GON7 subunit of KEOPS complex)
- ATF6 (activating transcription factor 6)
- HMGCS1 (3-hydroxy-3-methylglutaryl-CoA synthase 1)
- LSM11 (LSM11, U7 small nuclear RNA associated)

Low expression (100):
- KLHL15 (kelch like family member 15)
- HMCN1 (hemicentin 1)
- FANCC (FA complementation group C)
- VPS37C (VPS37C subunit of ESCRT-I)
- STAB1 (stabilin 1)
- TMSB10 (thymosin beta 10)
- F10 (coagulation factor X)
- ASAH1 (N-acylsphingosine amidohydrolase 1)
- CCND3 (cyclin D3)
- TMT1A (thiol methyltransferase 1A)
- SSPOP (SCO-spondin, pseudogene)
- MON1B (MON1 vesicular trafficking associated B)
- KCNN4 (potassium calcium-activated channel subfamily N member 4)
- DCBLD1 (discoidin, CUB and LCCL domain containing 1)
- TREX1 (three prime repair exonuclease 1)
- SCRN3 (secernin 3)
- PPT1 (palmitoyl-protein thioesterase 1)
- OTUB2 (OTU deubiquitinase, ubiquitin aldehyde binding 2)
- TMED2 (transmembrane p24 trafficking protein 2)
- C18orf32 (chromosome 18 open reading frame 32)
- CDKN1B (cyclin dependent kinase inhibitor 1B)
- H2AC18 (H2A clustered histone 18)
- MXRA7 (matrix remodeling associated 7)
- ETV6 (ETS variant transcription factor 6)
- RFNG (RFNG O-fucosylpeptide 3-beta-N-acetylglucosaminyltransferase)
- PRDM2 (PR/SET domain 2)
- PRDM11 (PR/SET domain 11)
- MFGE8 (milk fat globule EGF and factor V/VIII domain containing)
- KLHL24 (kelch like family member 24)
- SLC12A4 (solute carrier family 12 member 4)
- ZNF561 (zinc finger protein 561)
- RAB40C (RAB40C, member RAS oncogene family)
- COL14A1 (collagen type XIV alpha 1 chain)
- ABCD4 (ATP binding cassette subfamily D member 4)
- ZDHHC12 (zDHHC palmitoyltransferase 12)
- WWC3 (WWC family member 3)
- GINM1 (glycosylated integral membrane protein 1)
- MT-CO1 (mitochondrially encoded cytochrome c oxidase I)
- AMACR (alpha-methylacyl-CoA racemase)
- TNFRSF12A (TNF receptor superfamily member 12A)
- MEST (mesoderm specific transcript)
- SGMS2 (sphingomyelin synthase 2)
- ALG12 (ALG12 alpha-1,6-mannosyltransferase)
- MYH15 (myosin heavy chain 15)
- TMEM39B (transmembrane protein 39B)
- JAK3 (Janus kinase 3)
- NAGPA (N-acetylglucosamine-1-phosphodiester alpha-N-acetylglucosaminidase)
- CTSV (cathepsin V)
- KIAA1210 (KIAA1210)
- RCHY1 (ring finger and CHY zinc finger domain containing 1)
- SPTBN5 (spectrin beta, non-erythrocytic 5)
- IQCJ-SCHIP1 (IQCJ-SCHIP1 readthrough)
- TGFB1I1 (transforming growth factor beta 1 induced transcript 1)
- AP1S2 (adaptor related protein complex 1 subunit sigma 2)
- MYCBP (MYC binding protein)
- FHIT (fragile histidine triad diadenosine triphosphatase)
- ZNF600 (zinc finger protein 600)
- TRPM4 (transient receptor potential cation channel subfamily M member 4)
- USP27X (ubiquitin specific peptidase 27 X-linked)
- SH3RF2 (SH3 domain containing ring finger 2)
- RBMS1 (RNA binding motif single stranded interacting protein 1)
- ZNF608 (zinc finger protein 608)
- CNIH4 (cornichon family member 4)
- TACSTD2 (tumor associated calcium signal transducer 2)
- FAT3 (FAT atypical cadherin 3)
- TIMP3 (TIMP metallopeptidase inhibitor 3)
- GBA2 (glucosylceramidase beta 2)
- PSAP (prosaposin)
- TMEM231 (transmembrane protein 231)
- GMDS (GDP-mannose 4,6-dehydratase)
- DPY19L2 (dpy-19 like 2)
- EID2 (EP300 interacting inhibitor of differentiation 2)
- ZSWIM9 (zinc finger SWIM-type containing 9)
- HFM1 (helicase for meiosis 1)
- DNAJC14 (DnaJ heat shock protein family (Hsp40) member C14)
- ACVR2A (activin A receptor type 2A)
- NDFIP1 (Nedd4 family interacting protein 1)
- RNF113A (ring finger protein 113A)
- UQCRB (ubiquinol-cytochrome c reductase binding protein)
- APOE (apolipoprotein E)
- F13A1 (coagulation factor XIII A chain)
- AMPD3 (adenosine monophosphate deaminase 3)
- FAM219B (family with sequence similarity 219 member B)
- C6orf47 (chromosome 6 open reading frame 47)
- POFUT3 (protein O-fucosyltransferase 3)
- MYO15B (myosin XVB)
- PLIN2 (perilipin 2)
- TANGO2 (transport and golgi organization 2 homolog)
- LTBP4 (latent transforming growth factor beta binding protein 4)
- GGACT (gamma-glutamylamine cyclotransferase)
- PIM1 (Pim-1 proto-oncogene, serine/threonine kinase)
- F5 (coagulation factor V)
- DENND3 (DENN domain containing 3)
- CPN1 (carboxypeptidase N subunit 1)
- PPT2 (palmitoyl-protein thioesterase 2)
- STOM (stomatin)
- PFKFB1 (6-phosphofructo-2-kinase/fructose-2,6-biphosphatase 1)
- B3GNT3 (UDP-GlcNAc:betaGal beta-1,3-N-acetylglucosaminyltransferase 3)
- DEF8 (differentially expressed in FDCP 8 homolog)
- LEPROTL1 (leptin receptor overlapping transcript like 1)
